Organism: Homo sapiens
Source: Enrichr library LINCS L1000 Chem Pert
Set type: genes differentially expressed after treatment with a drug or compound
Resource: https://clue.io/

Up-regulated or higher (33):
COCH ERBB3 VCAN ALDH1A2 DEPP1 CD24 DLC1 TGFBI INPP4B CD44 TNFRSF21 PMEL FOXO4 PDGFD RNASE1 RPL31 FEZ2 RALGDS EMP1 AREG APOA2 CCNG2 AMIGO2 CD55 HSPA2
HSD17B11 MITF APOD H2AC25 SH3YL1 IGKV4-1 NEAT1 IGFBP7

Down-regulated or lower (15):
- ASCL1 (achaete-scute family bHLH transcription factor 1)
- NR3C1 (nuclear receptor subfamily 3 group C member 1)
- RGS1 (regulator of G protein signaling 1)
- SLC1A4 (solute carrier family 1 member 4)
- SFN (stratifin)
- MYLK (myosin light chain kinase)
- ANPEP (alanyl aminopeptidase, membrane)
- DCXR (dicarbonyl and L-xylulose reductase)
- ISG15 (ISG15 ubiquitin like modifier)
- LPL (lipoprotein lipase)
- NAT1 (N-acetyltransferase 1)
- G0S2 (G0/G1 switch 2)
- GALNT6 (polypeptide N-acetylgalactosaminyltransferase 6)
- LAGE3 (L antigen family member 3)
- CAV2 (caveolin 2)

Gene list: LJP005 MCF7 24H-GSK-690693-1.11
